# Plagl2 deficiency mouse GSE9123 sample 166

Organism: Mus musculus
Source: Enrichr library Gene Perturbations from GEO
Set type: genes differentially expressed after knockdown, knockout, mutation or overexpression of the named gene
Resource: http://www.ncbi.nlm.nih.gov/geo/

Up-regulated or higher (296):
Dpep1, Ckb, Ggt1, Aqp1, Slc5a4b, Lypd8, Tmem86a, Gm5485, Stk17b, Prpsap1, Tkt, Abcd3, Cyb5a, Pcna, Sgk1, Cyb5b, Aldoa, Lgals9, Snhg8, Krt19, Apoa1, Spcs2, Nars1, Fabp6, Pnp2,
Aldh3a2, ADSS, Guca2b, Cyp3a13, Arl5a, Vil1, Rpl4, Adh1, Rpl28, Enpep, Dhrs1, Gm10335, Sult1b1, Ano6, Ugt2b34, Pkm, Rpl39, B2m, Sprr2a2, Pepd, Muc17, Rpl22, Aldh1a1, Gm2897, Ifi27l2a,
Mgst1, Gpx2, Cox7a1, Abcg5, Txn1, Rpl36, Slc6a20a, Vim, Rbp2, Tmem98, Spink4, Alpi, Emp1, Acaa1b, Cnn3, Tpi1, Rps17, Rpl3, Myl9, Dmbt1, Ifitm3, Bex1, H3f3b, Gpt, Ca9,
Rfk, Gsto1, Crip1, Scd1, Krt8, Ahcy, Hsd17b4, Acox1, Mdh2, Gm16374, Gna11, Gvin5, Mptx1, Nudt4, Akr1c19, Cs, Nlrp6, Bpnt1, Lgals2, Hsd17b11, Ldha, H2-L, Septin5, Ociad2, Acy1,
Oxct1, Tuba1b, Col4a1, Hint1, Gm6788, Tpm4, Fam3b, Tmem45b, Cgref1, Fgg, Slc25a5, Serpinb1a, Gsta2, H1f0, Tff3, Pebp1, Fos, Dbi, Rps23, Ubc, Gm16409, Mt2, Ppp1cc, Por, Adh4,
MARC2, Stard10, Coxfa4l3, Reg4, Anp32b, Cfl1, Gm3373, Rpl23a, Scp2, H2-T7, Gsdmd, Slc4a7, Btg1, Tspan8, Lgals1, Rplp2, Pdzk1, Egln3, Efhd2, Tsc22d1, Alb, Rpsa, Tagln, Cda, Gm9790,
Eno1b, Plgrkt, Rdh7, Col6a1, Bcl2l15, Defa24, Mapk13, Rpl17-ps9, Ubald2, Gstm1, Cyp4f16, Mt1, Retsat, Tmigd1, Cyb5r3, Idh1, Gpx1, S100a6, Gm1123, Chdh, B4galnt2, Tmem230, Slc26a6, Actg1, Tdp2,
Sprr2a1, Ugdh, H2ac23, Rpl35, Anpep, Cth, P4hb, Ace, Rps10, Lasp1, Mgst3, Scin, Rhob, Slc25a24, Ptgr1, Xist, Pgrmc1, Ces2e, Rps18-ps6, Pgam1, Cyp2d26, Rps24, Phgr1, Pla2g12b, Aldh9a1,
Gapdh, Rps6-ps4, Gstm2, Dstn, Jpt1, Slc35g1, Akr1c14, Akr1c13, Prr13, Lgals3, Papss2, Klf4, S100a11, Atp8b1, Rpl17-ps10, Ifi27l2b, Slc5a1, Spint2, Rpl10, Lum, Urah, Gm5805, Coro2a, Tgfbi, Srebf1,
S100g, Mep1b, Gsr, Leap2, Bnip3, Myh14, Myo1a, Ak3, Col3a1, Eef2, Inhca, Cyp2c65, Apoc2, Ces2c, Sult2b1, 2200002D01Rik, Rpl7, Gm11847, Lgals6, Cyp2s1, Pnp, Hsp90ab1, Ubqln2, Dnase1, Rpl11,
Anxa2, Vnn1, Slc13a2, Aoc1, Krt20, Txnrd1, Actg2, Ppa1, Rplp0, Gsta1, 2010106E10Rik, Gpi1, Gstp1, Trf, Ms4a10, Akr1b7, Akp3, Zg16, Mgam, Ybx3, Mgst2, Cldn3, Pigr, Tm4sf5, Rdh9,
Gpx4, S100a10, Apoa2, H2-Q2, Gstm3, Edf1, Il18, LOC100504952, Ephx2, Cd24a, Fat1, Rpl14, Sfxn1, Plac8, Tuba1a, Prdx1, Fnbp1l, Dgat1, Slc27a2, Arg2, Rpl13

Down-regulated or lower (304):
Cldn7, Acsl5, Pm20d1, Slc38a6, Ugt2b5, Pdia3, Igf2, Snx1, Gm8615, Acat1, Glrx, Enpp5, Stra6l, Slc25a3, Rab5c, Mfge8, Sat1, Ctsz, Hmgcs2, Acsl1, Abcg2, Mcfd2, Slc40a1, Slc3a1, H19,
Ndufa13, St3gal1, Gpc3, Naga, Ifit1, Hyal5, Fth1, Rnase4, Atp5pb, Uqcrh, Fuca2, Amn, Uqcrfs1, Plin3, Washc5, Sowahb, Agmat, Afp, Ccdc198, Alad, Atp5po, Fcgrt, Cuta, Neu1, Oat,
Smpdl3a, Slc66a1, Pls1, Chchd2, Igf2os, Acat3, Lamp1, Tmem51, Maob, Smcp, Bach1, Mep1a, Lamtor3, Atp6v1g1, 1810055G02Rik, S100a1, Rbbp7, Ciao2a, Ca8, Rnf128, Ftl2-ps, Gabarap, Atp6v1a, Nme2, Akt1,
Lcp1, Phgdh, Atp6v0c, Suclg1, Folr1, Atp5f1c, Vps26a, Ass1, Acat2, Grn, Hdhd3, Slc37a2, Meltf, Pafah2, Shisa5, Atp5pf, Acot3, Rab11fip5, Gpx3, Glmp, Slc39a8, Gnpda1, Cdhr2, Prkg2, Slc30a2,
Slc46a3, Elovl1, Dnajb9, Atp6ap2, Slc28a2, Tceal8, Galk1, AI747448, Mien1, Tmsb4x, Csf1r, Tpp1, Ifi30, Hexb, Cst6, Mreg, Myo15b, Nrn1, Tdrp, Cox6a1, Pipox, Sdhb, Ace2, Aprt, Galk2,
Plagl2, Atp6v1d, Slc7a9, Bhlhe40, Lztr1, Guca2a, Sult1d1, Asl, Ndufb11, Uqcrc2, Hsp90b1, Uap1l1, RAB1, Atp6v0e, Dpyd, Cxxc5, Hebp1, Gjb1, Aldh18a1, Uqcr10, Txndc17, Ftl1, Calml4, Mfsd12, Ehd1,
Fbp2, Fdps, Coxfa4, Laptm4b, Ctsh, Snx3, Fuca1, Ap1m2, Hexa, Gucy2c, Tcn2, Srsf5, Apcs, Naip1, Rpl13a, Snx8, Uqcrb, GM19420, Pgk1, Slc37a4, Nr1h4, Id2, Ndufc2, Casp1, Clcn5,
Selenok, Slc44a4, Arpc5, Atp6v1b2, Atp5f1a, Gss, Nipa2, Lratd2, Gga2, Papss1, Selenop, Sdcbp, Lgmn, Atp6v1f, Krt18, Cdkn1c, Chpt1, Asah1, Gusb, Ndufv3, Tbca, Ndufs3, Eppk1, Acot1, Cycs,
Nox4, Ctsb, Renbp, Trappc2l, Ifit1bl2, Atp5mc3, Sdhd, Pdzk1ip1, Cfi, Dpp7, Mamdc4, Lamtor1, Morf4l2, Rtraf, Atp6v0d1, Rnaset2a, Uqcr11, Rab11a, Tceal9, Selenow, Ctsl, Cox5b, Vkorc1, Lct, Lamp2,
Ttr, Dynlt1a, Nipsnap1, Atp5mj, Ndufa9, Canx, Slc34a3, Septin9, Serpinb6a, Scpep1, Slc2a2, Nipsnap3b, Bdh1, Spink1, Pklr, Ctsa, Cps1, Hspa5, Ctnnb1, Cd164, Dgat2, Oaz1-ps, Tfec, Rhpn2, Cdk8,
Eps8l3, Glb1, Slc17a5, Stt3b, Mdh1, Atp5pd, Qdpr, Etfb, Fbp1, Ndrg1, Acaa2, Atp6v1c1, Hba-a2, Npl, Ctsd, Tspan13, Ndufb5, Vps35, Ncoa4-ps, Plin2, Rps11, Tmem256, Cox7a2, Atp5me, Chchd10,
Reep6, Cldn8, Mospd1, Ndufa1, Hadh, Clic6, Gm10221, Cox6b1, Cstb, Stx7, Lap3, Il10rb, Hao2, Bex4, Scd2, Cox5a, Cox4i1, Cyp2w1, Snx2, Gipc2, Bex3, Plbd1, Cdhr5, Ubb-ps, Cldn2,
Phpt1, Atp11a, Pnpo, Psma2

Study: GSE9123
